Gene list: L-NIL
Species: Homo sapiens
Database: Enrichr library Proteomics Drug Atlas 2023
Set type: proteins whose abundance changes after treatment with a compound
Resource: https://www.nature.com/articles/s41587-022-01539-0

Up-regulated or higher (145):
- AAMDC (adipogenesis associated Mth938 domain containing)
- ACSL6 (acyl-CoA synthetase long chain family member 6)
- AMD1 (adenosylmethionine decarboxylase 1)
- ANKRD13B (ankyrin repeat domain 13B)
- ARHGAP22 (Rho GTPase activating protein 22)
- ARHGEF37 (Rho guanine nucleotide exchange factor 37)
- ARMCX5 (armadillo repeat containing X-linked 5)
- ASB13 (ankyrin repeat and SOCS box containing 13)
- ATG4D (autophagy related 4D cysteine peptidase)
- ATXN1L (ataxin 1 like)
- ATXN7L3B (ataxin 7 like 3B)
- AURKA (aurora kinase A)
- B4GALNT1 (beta-1,4-N-acetyl-galactosaminyltransferase 1)
- B4GALT3 (beta-1,4-galactosyltransferase 3)
- BAG3 (BAG cochaperone 3)
- BAIAP2 (BAR/IMD domain containing adaptor protein 2)
- CARD8 (caspase recruitment domain family member 8)
- CC2D2A (coiled-coil and C2 domain containing 2A)
- CCDC138 (coiled-coil domain containing 138)
- CCDC90B (coiled-coil domain containing 90B)
- CCNB1 (cyclin B1)
- CDC25A (cell division cycle 25A)
- CDC34 (cell division cycle 34, ubiquitin conjugating enzyme)
- CDC6 (cell division cycle 6)
- CDCA4 (cell division cycle associated 4)
- CEP152 (centrosomal protein 152)
- CEP70 (centrosomal protein 70)
- CHCHD4 (coiled-coil-helix-coiled-coil-helix domain containing 4)
- CLUH (CLUH binding protein of NUMT mRNA)
- CNPY2 (canopy FGF signaling regulator 2)
- COA5 (cytochrome c oxidase assembly factor 5)
- COPRS (coordinator of PRMT5 and differentiation stimulator)
- CST6 (cystatin E/M)
- DCAF5 (DDB1 and CUL4 associated factor 5)
- DCLRE1A (DNA cross-link repair 1A)
- DGKD (diacylglycerol kinase delta)
- DNAAF2 (dynein axonemal assembly factor 2)
- DNAH1 (dynein axonemal heavy chain 1)
- E2F8 (E2F transcription factor 8)
- EEF1AKMT4-ECE2 (EEF1AKMT4-ECE2 readthrough)
- ENC1 (ectodermal-neural cortex 1)
- EVA1C (eva-1 homolog C)
- F3 (coagulation factor III, tissue factor)
- FAM171A1 (family with sequence similarity 171 member A1)
- FBXO44 (F-box protein 44)
- FGFR1 (fibroblast growth factor receptor 1)
- FRY (FRY microtubule binding protein)
- FUT1 (fucosyltransferase 1 (H blood group))
- FZD3 (frizzled class receptor 3)
- GATD1 (glutamine amidotransferase class 1 domain containing 1)
- GEM (GTP binding protein overexpressed in skeletal muscle)
- GINS3 (GINS complex subunit 3)
- GOLGA4 (golgin A4)
- GRTP1 (growth hormone regulated TBC protein 1)
- HBS1L (HBS1 like translational GTPase)
- HNRNPA1 (heterogeneous nuclear ribonucleoprotein A1)
- HOXA7 (homeobox A7)
- HOXB4 (homeobox B4)
- IPMK (inositol polyphosphate multikinase)
- ITGB1 (integrin subunit beta 1)
- JPT1 (Jupiter microtubule associated homolog 1)
- KCTD12 (potassium channel tetramerization domain containing 12)
- KCTD20 (potassium channel tetramerization domain containing 20)
- KITLG (KIT ligand)
- KLHL21 (kelch like family member 21)
- KLK6 (kallikrein related peptidase 6)
- LGALSL (galectin like)
- LYSMD1 (LysM domain containing 1)
- MBP (myelin basic protein)
- MCRIP2 (MAPK regulated corepressor interacting protein 2)
- MGA (MAX dimerization protein MGA)
- NAGS (N-acetylglutamate synthase)
- NAT9 (N-acetyltransferase 9)
- NFE2L1 (NFE2 like bZIP transcription factor 1)
- NME6 (NME/NM23 nucleoside diphosphate kinase 6)
- NOP53 (NOP53 ribosome biogenesis factor)
- ODC1 (ornithine decarboxylase 1)
- PAH (phenylalanine hydroxylase)
- PDSS1 (decaprenyl diphosphate synthase subunit 1)
- PEX19 (peroxisomal biogenesis factor 19)
- PEX5 (peroxisomal biogenesis factor 5)
- PGBD2 (piggyBac transposable element derived 2)
- PPP1R11 (protein phosphatase 1 regulatory inhibitor subunit 11)
- PPP1R15B (protein phosphatase 1 regulatory subunit 15B)
- PPRC1 (PPARG related coactivator 1)
- PROS1 (protein S)
- PRR3 (proline rich 3)
- PRR5 (proline rich 5)
- PRRX2 (paired related homeobox 2)
- PSMG4 (proteasome assembly chaperone 4)
- PTMA (prothymosin alpha)
- RAB36 (RAB36, member RAS oncogene family)
- RAB40C (RAB40C, member RAS oncogene family)
- RARA (retinoic acid receptor alpha)
- RBIS (ribosomal biogenesis factor)
- RCHY1 (ring finger and CHY zinc finger domain containing 1)
- RINL (Ras and Rab interactor like)
- RMI2 (RecQ mediated genome instability 2)
- RPE (ribulose-5-phosphate-3-epimerase)
- RPGRIP1L (RPGRIP1 like)
- RWDD1 (RWD domain containing 1)
- SAMD12 (sterile alpha motif domain containing 12)
- SATB2 (SATB homeobox 2)
- SBNO2 (strawberry notch homolog 2)
- SEMA6B (semaphorin 6B)
- SEMA7A (semaphorin 7A (JohnMiltonHagen blood group))
- SH3RF2 (SH3 domain containing ring finger 2)
- SKA3 (spindle and kinetochore associated complex subunit 3)
- SLC12A5 (solute carrier family 12 member 5)
- SLC3A2 (solute carrier family 3 member 2)
- SLF2 (SMC5/6 complex localization factor 2)
- SOCS2 (suppressor of cytokine signaling 2)
- SPIN4 (spindlin family member 4)
- SYDE1 (synapse defective Rho GTPase activating protein 1)
- TCF3 (transcription factor 3)
- TCOF1 (treacle ribosome biogenesis factor 1)
- TGDS (TDP-glucose 4,6-dehydratase)
- TIPE1 (TNF alpha induced protein 8 like 1)
- TLE1 (TLE family member 1, transcriptional corepressor)
- TMEM64 (transmembrane protein 64)
- TNFAIP1 (TNF alpha induced protein 1)
- TOX2 (TOX high mobility group box family member 2)
- TPM4 (tropomyosin 4)
- TRIB3 (tribbles pseudokinase 3)
- TRIM44 (TRIM family member 44)
- TRIM8 (tripartite motif containing 8)
- TSR2 (TSR2 ribosome maturation factor)
- TTC8 (tetratricopeptide repeat domain 8)
- TXLNG (taxilin gamma)
- TXN2 (thioredoxin 2)
- UCK1 (uridine-cytidine kinase 1)
- USP43 (ubiquitin specific peptidase 43)
- USPL1 (ubiquitin specific peptidase like 1)
- VCF1 (VCP nuclear cofactor family member 1)
- WDR53 (WD repeat domain 53)
- ZCCHC2 (zinc finger CCHC-type containing 2)
- ZFP36 (ZFP36 zinc finger CCCH-type)
- ZFYVE9 (zinc finger FYVE-type containing 9)
- ZNF100 (zinc finger protein 100)
- ZNF124 (zinc finger protein 124)
- ZNF142 (zinc finger protein 142)
- ZNF226 (zinc finger protein 226)
- ZNF428 (zinc finger protein 428)
- ZNF485 (zinc finger protein 485)
- ZNF629 (zinc finger protein 629)

Down-regulated or lower (146):
- ABCD1 (ATP binding cassette subfamily D member 1)
- ABCD4 (ATP binding cassette subfamily D member 4)
- ACIN1 (apoptotic chromatin condensation inducer 1)
- ADCK5 (aarF domain containing kinase 5)
- AGTPBP1 (ATP/GTP binding carboxypeptidase 1)
- APOE (apolipoprotein E)
- ARHGAP28 (Rho GTPase activating protein 28)
- ATP13A2 (ATPase cation transporting 13A2)
- ATP6V1E2 (ATPase H+ transporting V1 subunit E2)
- ATP8B3 (ATPase phospholipid transporting 8B3)
- AZGP1 (alpha-2-glycoprotein 1, zinc-binding)
- BLOC1S4 (biogenesis of lysosomal organelles complex 1 subunit 4)
- C2CD4C (C2 calcium dependent domain containing 4C)
- CAB39L (calcium binding protein 39 like)
- CADPS (calcium dependent secretion activator)
- CCN2 (cellular communication network factor 2)
- CENPP (centromere protein P)
- CEP295 (centrosomal protein 295)
- CES2 (carboxylesterase 2)
- CIRSR (corepressor of RBPJ and splicing regulator)
- CKM (creatine kinase, M-type)
- CLGN (calmegin)
- CMTM6 (CKLF like MARVEL transmembrane domain containing 6)
- CRIP2 (cysteine rich protein 2)
- CRYM (crystallin mu)
- CUX1 (cut like homeobox 1)
- DHRS2 (dehydrogenase/reductase 2)
- DNM1 (dynamin 1)
- DPYD (dihydropyrimidine dehydrogenase)
- DST (dystonin)
- DYNLT3 (dynein light chain Tctex-type 3)
- EHD3 (EH domain containing 3)
- ELK1 (ETS transcription factor ELK1)
- ELOVL6 (ELOVL fatty acid elongase 6)
- ENDOV (endonuclease V)
- ENTR1 (endosome associated trafficking regulator 1)
- ERO1B (endoplasmic reticulum oxidoreductase 1 beta)
- ESYT2 (extended synaptotagmin 2)
- FAM241B (family with sequence similarity 241 member B)
- FANCF (FA complementation group F)
- FASTK (Fas activated serine/threonine kinase)
- FCHO1 (FCH and mu domain containing endocytic adaptor 1)
- FGFBP1 (fibroblast growth factor binding protein 1)
- FGFR4 (fibroblast growth factor receptor 4)
- FHIT (fragile histidine triad diadenosine triphosphatase)
- FMNL1 (formin like 1)
- FN1 (fibronectin 1)
- FTL (ferritin light chain)
- FURIN (furin, paired basic amino acid cleaving enzyme)
- GDPD1 (glycerophosphodiester phosphodiesterase domain containing 1)
- GNPTG (N-acetylglucosamine-1-phosphate transferase subunit gamma)
- GPR108 (G protein-coupled receptor 108)
- GRAMD4 (GRAM domain containing 4)
- GUK1 (guanylate kinase 1)
- H1-0 (H1.0 linker histone)
- HAL (histidine ammonia-lyase)
- HFE (homeostatic iron regulator)
- HINFP (histone H4 transcription factor)
- HSPG2 (heparan sulfate proteoglycan 2)
- IER3IP1 (immediate early response 3 interacting protein 1)
- IGFBP3 (insulin like growth factor binding protein 3)
- JMJD8 (jumonji domain containing 8)
- KDELR1 (KDEL endoplasmic reticulum protein retention receptor 1)
- KLF5 (KLF transcription factor 5)
- KLHL23 (kelch like family member 23)
- KMT2B (lysine methyltransferase 2B)
- LAMA1 (laminin subunit alpha 1)
- LAMA2 (laminin subunit alpha 2)
- LMNA (lamin A/C)
- LPIN1 (lipin 1)
- MAPDA (N6-Methyl-AMP deaminase)
- MARK4 (microtubule affinity regulating kinase 4)
- MEGF8 (multiple EGF like domains 8)
- MERTK (MER proto-oncogene, tyrosine kinase)
- MKNK2 (MAPK interacting serine/threonine kinase 2)
- MTRES1 (mitochondrial transcription rescue factor 1)
- NDFIP1 (Nedd4 family interacting protein 1)
- NEU3 (neuraminidase 3)
- NIPA1 (NIPA magnesium transporter 1)
- NMRK1 (nicotinamide riboside kinase 1)
- NR4A2 (nuclear receptor subfamily 4 group A member 2)
- NTAN1 (N-terminal asparagine amidase)
- PACSIN1 (protein kinase C and casein kinase substrate in neurons 1)
- PBLD (phenazine biosynthesis like protein domain containing)
- PCMTD1 (protein-L-isoaspartate (D-aspartate) O-methyltransferase domain containing 1)
- PCMTD2 (protein-L-isoaspartate (D-aspartate) O-methyltransferase domain containing 2)
- PKM (pyruvate kinase M1/2)
- PLEKHB1 (pleckstrin homology domain containing B1)
- PLPP3 (phospholipid phosphatase 3)
- PLSCR1 (phospholipid scramblase 1)
- PLSCR3 (phospholipid scramblase 3)
- PRPF40B (pre-mRNA processing factor 40B)
- PRR36 (proline rich 36)
- PSAP (prosaposin)
- PSMC1 (proteasome 26S subunit, ATPase 1)
- PTPRD (protein tyrosine phosphatase receptor type D)
- PTPRF (protein tyrosine phosphatase receptor type F)
- RAB8B (RAB8B, member RAS oncogene family)
- RAD51B (RAD51 paralog B)
- RETREG2 (reticulophagy regulator family member 2)
- RETREG3 (reticulophagy regulator family member 3)
- REV1 (REV1 DNA directed polymerase)
- RUSC2 (RUN and SH3 domain containing 2)
- SAXO6 (stabilizer of axonemal microtubules 6)
- SERPINI1 (serpin family I member 1)
- SGCE (sarcoglycan epsilon)
- SHROOM3 (shroom family member 3)
- SIAE (sialic acid acetylesterase)
- SLC26A11 (solute carrier family 26 member 11)
- SLC39A11 (solute carrier family 39 member 11)
- SLC39A4 (solute carrier family 39 member 4)
- SLC49A4 (solute carrier family 49 member 4)
- SLC4A11 (solute carrier family 4 member 11)
- SNTB1 (syntrophin beta 1)
- SRRD (SRR1 domain containing)
- STARD10 (StAR related lipid transfer domain containing 10)
- STK16 (serine/threonine kinase 16)
- STK36 (serine/threonine kinase 36)
- SUCLG2 (succinate-CoA ligase GDP-forming subunit beta)
- SULF2 (sulfatase 2)
- SYT7 (synaptotagmin 7)
- TBX3 (T-box transcription factor 3)
- TEN1 (TEN1 subunit of CST complex)
- TM7SF2 (transmembrane 7 superfamily member 2)
- TM7SF3 (transmembrane 7 superfamily member 3)
- TMEM184C (transmembrane protein 184C)
- TMEM219 (transmembrane protein 219)
- TMEM260 (transmembrane protein 260)
- TMEM67 (transmembrane protein 67)
- TPCN1 (two pore segment channel 1)
- TRANK1 (tetratricopeptide repeat and ankyrin repeat containing 1)
- TRIR (telomerase RNA component interacting RNase)
- TRNAU1AP (tRNA selenocysteine 1 associated protein 1)
- TSPAN15 (tetraspanin 15)
- TSPAN3 (tetraspanin 3)
- TSPAN9 (tetraspanin 9)
- TYMP (thymidine phosphorylase)
- UBE2E2 (ubiquitin conjugating enzyme E2 E2)
- YPEL5 (yippee like 5)
- ZBTB4 (zinc finger and BTB domain containing 4)
- ZDHHC21 (zDHHC palmitoyltransferase 21)
- ZDHHC3 (zDHHC palmitoyltransferase 3)
- ZNF14 (zinc finger protein 14)
- ZNF250 (zinc finger protein 250)
- ZNF532 (zinc finger protein 532)
- ZNRF2 (zinc and ring finger 2)
